# Nfe2l2 KO mouse GSE48879 sample 2834

Organism: Mus musculus
Source: Enrichr library Gene Perturbations from GEO
Set type: genes differentially expressed after knockdown, knockout, mutation or overexpression of the named gene
Resource: http://www.ncbi.nlm.nih.gov/geo/

Up-regulated or higher (265):
Rnase4, Orc3, Gm5512, Kynu, Sla, Rn28s1, Htra4, Btbd2, Sardh, Ctsl, Il22ra1, Fancd2os, Cap1, Pkia, Tmem169, Tsku, Zfyve16, Cpm, Herc2, Dusp1, Tril, Rnf169, Itch, Fbxl17, Zfp961,
Scd1, Slc2a2, Cyp24a1, Gna14, Ddit3, Gabrb3, Usp28, Dlat, Aass, Baat, Rasd2, Thbd, Gpr88, Tbcel, Irs2, Ppp2r3a, Dnajc6, Lztr1, Slc46a3, Acsm3, Idh1, Smpdl3a, Usp8, Xpnpep1, Pitpnc1,
Sult1c2, Veph1, Pierce1, Uap1, Pcx, Tnfaip8, Igfbp3, Klf15, Gja1, Insc, Slc7a8, 3110040M04Rik, Olfml3, Samd9l, Ccng1, Ugt2b34, Ccn2, Tbc1d14, Pdk4, Rarres2, Nat2, Rnu6, Tyw3, 4930405J17Rik, Tlk1,
Prelp, Per2, Map10, Rsrc2, Sbk1, 3830612M24, Pdzrn3, Slc5a12, Igtp, Ctnnbip1, Eloa, Abcd3, Adamts9, Hspa8, Rbm45, Hsd11b1, C2, Slc22a30, Mapk9, Itprip, Slc25a25, Xpot, Acsm5, Depp1, Sephs1,
Arrdc2, Cxcl9, Ca3, Tfrc, Trp53inp1, Itpk1, Cebpb, Nr1i2, Arl5a, Plk3, Atxn7l2, Stat1, Txnip, Ciart, Mccc2, Rpl7a, Kcnj1, Tmem267, Nostrin, Pramel12, Nat1, Kif20b, Tmem64, Igfbp5, Lbr,
Noct, Slco2b1, Wnk1, Slc28a1, Ccl5, Rgcc, Acer2, Resf1, Igfals, Cpne4, Alas1, Slc22a5, Hpgd, Col14a1, Aplnr, Nox4, Ccny, Inpp5d, Slc5a2, Fam151a, Tdrd7, Acaa2, Astn1, Agtr1a, Gdi2,
Cog6, Rmnd1, H2-Q8, Vps41, Klhl17, Mast3, Tldc2, Zfp457, Adra2b, Ecm1, Slc51a, Snai2, Trim23, Cxcl1, Tom1, Sgk1, Bnip3l, Rn18s, Lrrn1, Frmd4b, Trim63, Hsd3b2, Psme4, Nphs2, Eif4g2,
Galnt3, Lrig1, Odc1, D630023F18Rik, Mia2, Sppl2a, Arhgef3, Itgb6, Per1, Olfml1, Polr3e, Acmsd, Usp2, Clic6, Dpep1, Mas1, Kifap3, Herpud1, Gdf10, Rlf, Errfi1, Fbxw15, Rgl1, Elovl2, Gpt2,
Cyria, H2-DMb1, Sh3bp2, 2900060B14Rik, Gna12, Rerg, Zfp36, Slc10a6, Slc39a9, Capn7, Tmem108, Hmgcs2, Supv3l1, Ca14, Clic5, Caprin1, Susd3, Slc33a1, Ifi47, Dgkd, Scarf2, Sub1, Gm14325, Itprid2, B4galt5,
Dclre1b, Capn6, Met, Ezh1, Septin11, Gpat2, Gpalpp1, Ildr2, Dhx36, Kl, Lrpprc, Tspan2, Piga, Xlr4a, Xxylt1, Klhl32, Id1, Cavin2, Pds5b, Armh4, Sec23a, Slc17a3, Gopc, Bbs9, Zhx3,
Podxl, C1qtnf2, Nxt2, Opa1, Ccdc66, Slc22a28, Dusp28, Mcoln3, Ogn, Acss1, Lpar3, Txndc5, Tbc1d23, Hspa2, Spin1

Down-regulated or lower (335):
Itih1, Orm1, Spire2, Eif4ebp1, Saa1, Prelid2, Serpina1a, Actn1, Sycn, Spsb4, Tubb6, Irx1, Serpina3g, Eif4ebp3, Prxl2b, Osr2, Krt20, Ccl28, Bspry, Bcap31, Cryab, Sod3, Ifi27l2a, Tpbg, Tuba3b,
Stat3, Mpnd, Ten1, Pf4, Fam246a, Lgals3, Gstm1, Serinc2, Ctsc, Ttr, Fxyd4, Nudt8, Hpx, Mpv17l, Anxa2, Nupr1, Ambp, Zfp707, Pcsk9, Icam1, Serpina1c, Slc23a3, Ifitm1, Tmem45b, Plau,
Erdr1x, Pdilt, Dync1h1, Cdkn2b, Retnlg, Chmp4b, Smim3, Psca, Krt7, Serpina1f, Nek5, Fam107a, Aoc1, Yap1, Timp1, Krt23, Rraga, Vps37d, Cbx8, Dnajc17, Cnksr1, Meox2, Rab3d, Sh3bgrl3, Sbds,
Pla1a, Sptbn2, Mrps6, Higd1c, Zeb1os1, Il34, Bcl3, Masp2, Smtnl2, Macrod1, Apoh, Bcat1, Tspo, Nuak1, Abcb1b, Itih3, Parp3, Il1b, Capg, Tmem86a, Itih4, Tagln2, Cldn4, Hpd, Ddit4l,
Hp, Ccl21a, Tspan1, Fzd1, Naxd, Csrp1, Rcan1, Cpe, Rbpms, Havcr1, F2rl1, Iffo2, Hoxa5, Fga, Spata24, Coa7, Anxa5, Cygb, Sprr2g, Lmf2, Chil3, Tgfb1, Mup3, Guca2a, Glul,
Gpc1, Egln3, Phlda2, Fpr2, Lrrc75b, Snai3, S100a6, Tacstd2, Scin, Fam221a, Fa2h, Trim47, Acnat2, Plp2, Tmem216, Tbx10, Bex3, Serpina1b, Sim2, Dap, Ccdc120, Defb42, 1500011B03Rik, Fam174c, Elf3,
Ihh, Hspb1, 4732465J04Rik, Fam167a, Plekho2, Elf5, Pxmp2, Corin, Cdhr2, Foxq1, Plekhb1, Cirbp, Rassf7, C1qc, Gamt, Serpina1e, Gadd45a, Cldn19, Btc, Polr1g, Serpina1d, Gcnt3, Apoc3, Lrg1, Ahsg,
Scel, Ggct, Ms4a6d, Orm2, Sik1, Cpn1, Cd9, Pebp1, Cyp27b1, Gata3, S100a11, Tspan8, Bst1, Pdgfa, Ndrg2, Chst9, Mt1, Aspg, Urah, Ccn1, Slitrk6, Cyp2a5, Epop, Mt2, Slc14a2,
Hdac7, Irf8, Bok, Aldh1a1, Cyp7b1, Kmt2d, Pold4, Fgg, Lypd2, Alox5ap, Tnfaip2, Slc38a3, Akr1b8, Tnfrsf12a, Stmn1, Psat1, Slco4a1, Cdc42ep2, Ppargc1b, Tmem213, Krt18, Csta2, Lcn2, Apoa4, Cd14,
Hsd17b2, Lyz2, Phf21b, Plet1, Serpina10, 2010003K11Rik, Slc6a12, C3, Fkbp5, Mup2, Methig1, Cldn3, Hnf1b, C130074G19Rik, Rsph1, Foxc1, Ier3, Cyp2c70, Hmox1, Rell1, Cyp2d12, Mup6, Aqp4, Col8a1, Lamb3,
Cyp2a4, Fam78a, Sun2, Traf2, Ier5l, Fst, Gstp2, Asb9, Serpina3n, Ly6f, Mkrn2os, Arg2, 2010004M13Rik, Pla2g7, Muc1, Itih2, Rit1, Alcam, Cdkn3, Id2, Tprn, Amotl2, Jag1, Cstdc4, Dnase2a,
S100a8, Cd24a, C030027H14Rik, Arpc1b, Kcne5, Pcolce, Cox7a1, Slc16a14, Ccl9, Stkld1, Ssna1, Commd5, Phlda1, Igfbp1, Angpt2, Mrnip, Rrad, Nccrp1, Apoa1, Gclc, Tmem97, Pbk, Dus4l, F2, Aldh1a7,
Them6, Slc9a7, Loricrin, H1f0, Wdfy1, Cyp2b10, Mpped1, Mgst1, Rab25, Cyp2d9, Eci1, Wipi1, Degs2, S100a10, Tesc, Cib2, Mup1, S100a9, Nuak2, Vamp7, Mgp, Lmnb1, Ffar4, Arid3a, 2200002D01Rik,
Apoc1, Cyp4a14, Hamp, Mat1a, Vtn, Aqp2, Gdpd3, Pdp2, Arln, Muc20

Study: GSE48879
